# Single Hypothalamus Tissues Idol GSE119960 1

Organism: Mus musculus
Source: Enrichr library RNAseq Automatic GEO Signatures Mouse
Set type: genes differentially expressed between conditions of a GEO RNA-seq study

Up-regulated or higher (250):
Rundc3a Cdc42bpg Gtf2ird2 Gfra1 Sh2b3 Gps1 Ppp1r12c Dhrs3 Nr1d1 Hdac5 Gmpr2 GM15662 Klhl21 Syngap1 Egf Dusp16 Crip1 Mid1 Fjx1 Cers1 Dapl1 Sergef Megf8 Lsm14b Ctdsp2
Tnk2 Mical1 Ip6k1 Ttc7 Polr1b Rpsa-ps10 Epb41 H2ac18 Gm27029 Plekhf2 Pmvk Rps23 GM10718 Coro1c Sap30l Wnt7b Tbx18 Snx18 Lgals1 Mmaa Hspa1a Pf4 Rpap1 Wars1 Pln
Stard9 Slc38a11 C1qtnf4 Sec14l2 Gm21680 Pgls Myo18a Slc26a7 Tacr1 Mrnip Mmp14 Prg4 Pex6 Cenpv Pcdhgb4 Plekha2 Gm5617 Gnrh1 Prkcb Rps21 Col27a1 Rpl31 Gm6563 Pank2 Rps12-ps3
Gm26596 Otof Esyt1 Ermp1 Wnt7a GM10722 Slco2a1 Ttc13 Ogn Ahnak Efhd2 H2-Ab1 Ubr4 Naga Ppp1r9b Akt1 Adora3 GM10717 Rdh13 Ano8 Ccdc85b Brsk1 Uggt1 Lrrc4b Tpt1-ps3
Rps20 Vamp5 Ccrl2 Zic1 Rpl36 Rab11fip5 Blvrb Bche Foxk1 Col22a1 Itpkb Fbf1 Ddhd1 Gm9800 Alas2 Dact3 St3gal2 Gm10600 Casp12 Ms4a6d Plac9 Fchsd1 Lrrc47 Nkx6-2 Gm14914
Lacc1 Zbtb17 Peli3 GM10719 Scand1 Arap1 Tpm3-rs7 Gm28557 Bin1 Gm10073 Apoc4 GM10721 Dync1h1 Ttn Pot1a Glis2 Cyren Snx8 Vtn GM10720 Gm15387 Onecut2 Slc25a32 Il17rc Tmem205
Itpr2 Gm5859 Dnaaf1 Ppp1r37 Cxcl2 Ddr2 Nyap1 Neurl1a Tmem259 Tbc1d8b Shank3 Pdss2 Ccn3 Fbxw8 Gm15427 Baz1a Rpl36-ps3 Wwc1 Rps8 Rfwd3 Vgll4 Samsn1 Prkag2 Trp53rkb Foxc1
H2-Aa Aebp1 Slc61a1 Eif3d Nr2f6 Ranbp17 Ccl7 Ngef H2-T7 Stard8 Pdcd5 Rps15 Osr1 mt-Nd3 Ccdc117 Rtn2 Plau Rpl30 Hba-a2 Adcyap1r1 Synj2 Rps10 HIST1H2AP Gm4149 Ints1
Siglecl2 Ptov1 Cip2a GM10715 Grik5 F13a1 Casp6 Lamb2 Lix1l Pcdha12 Qars1 Gm7666 Mex3d Cdyl Arhgef17 Pou1f1 Cenpb Spns1 Csnk1g2 Hnrnph1 Abcc9 Oprm1 Ero1b Rpl30-ps9 Sap18b
Camkv Ndufb4 Slc15a2 Matn4 Iho1 GM11168 C4b Ncf2 Dlgap4 Lcp1 Prkd3 GM10801 Chst11 Atl3 GM10800 GM21738 Cox5b-ps Rsad1 Pfas Gm10275 Ulk3 Zic4 Itgb6 Traf1 Ssbp4

Down-regulated or lower (250):
1500009L16Rik, 4930431P19Rik, 9930111J21Rik1, Actr6, Anln, Arhgap36, Atp23, B3galt6, Bbof1, Brix1, Cacna2d1, Cacybp, Cd200, Cdc50a, Cgref1, Clcn5, Clpx, Clvs1, Cnot7, Crlf2, Crls1, Csgalnact2, Cstf1, Scp2, Cyb561,
D630023F18Rik, Ddx25, Dhrs1, Dipk1a, Dnttip2, Dynlt1b, Ebpl, Efhc2, Eloa, Eps15l1, Erlec1, Etnk2, Evi2a, Exosc2, F3, F8, Fabp3, Fcgr3, Fdps, Fgd3, Fkbp11, Fnta, Ftsj3, Fzd3, Gabra4,
Gdpd1, Gemin2, Ghr, Ginm1, Gjb1, Glra3, Gm10557, Gm11914, Gm12191, Gm13835, Gm14017, Gm15801, Gm2058, Gm28438, Gm3851, Gm5446, Gm5641, Gm6565, Gm7206, Gm8783, Gm8797, Gnaz, Gnpat, Gnpda2, Gpr101,
Gpsm1, Grpel1, Gtf2b, Hacd1, Hat1, Hcrtr2, Hdac3, Hibadh, Hmgxb3, Ide, Idh1, Idh3a, Ints6l, Ip6k2, Isl1, Jazf1, Jmjd4, Kat2b, Kcnip4, Kdm5c, Klf15, Klhl26, L3hypdh, Lgals8, Lrrn1,
Lsm8, Lurap1, Ly75, Ly86, Lyst, Matcap2, Mboat2, Me2, Med27, Med6, Mest, Mettl25, Mettl25b, Mfsd8, Morf4l2, Mospd3, Mrpl50, Mrps2, Msrb2, Mtmr12, Mylip, Nae1, Nap1l3, Narf, Ndufa8,
Ngdn, Nipsnap3b, Nqo1, Nr1h2, Nr2e1, Nsun3, Nudt11, Omg, Ostc, Pafah1b2, Pcsk1, Pdcd10, Pdyn, Penk, Pfn1, Pgm3, Pgs1, Phkg2, Pik3cb, Pir, Pla2g7, Plekha6, Plekhf1, Plekhh1, Plpp1,
Polr3e, Pomc, Pop5, Ppid, Prox2, Prph, Psmb2, Psmc6, Qpct, Qsox2, Rab3a, Rab3b, Ramac, Rars1, Rbbp9, Rcn2, Rdh14, Rexo2, Rgcc, Rnf113a2, Rnf128, Rnf138rt1, Rnf146, Rnf34, Rpl17-ps5,
Rpl36a-ps2, Rps6-ps4, Rsrp1, Sap30, Scg5, Sec13, Serpina3n, Sgk1, Sirt4, Slc12a6, Slc18a2, Slc25a14, Slc35g2, Slc38a1, Slc39a7, Smim3, Spidr, Srsf12, Stambpl1, Stk26, Stx17, Stxbp3, Surf2, Syt14, Tac1,
Tedc2, Thumpd1, Tmem106c, Tmem108, Tmem140, Tmem237, Tmem254, Tmem70, Tomm20, Tor1aip1, Trappc6b, Trim59, Tsen15, Tsg101, Tspan15, Tspan17, Tspan3, Tspan6, Tspan7, Tvp23b, Twf1, Txndc16, Ube2ql1, Ubqln1, Ufd1,
Ufsp1, Uri1, Uspl1, Vip, Wdr43, Wdr75, Wif1, Xrcc2, Yju2, Zc3h8, Zdhhc6, Zfand6, Zfp1009, Zfp110, Zfp239, Zfp454, Zfp65, Zfp667, Zfp846, Zfp85, Zfp874a, Zfp97, Zfp983, Zfpm2, Zwint

Study: GSE119960
